CPC017 A549 6H-calycanthine-10.0
Homo sapiens, Enrichr library LINCS L1000 Chem Pert

Set type: genes differentially expressed after treatment with a drug or compound
Resource: https://clue.io/

Up-regulated or higher (65):
- IL16 (interleukin 16)
- COCH (cochlin)
- BCL7C (BAF chromatin remodeling complex subunit BCL7C)
- RPA2 (replication protein A2)
- CALY (calcyon neuron specific vesicular protein)
- CUL4B (cullin 4B)
- BAD (BCL2 associated agonist of cell death)
- HNF4A (hepatocyte nuclear factor 4 alpha)
- RNF34 (ring finger protein 34)
- PRAMEF11 (PRAME family member 11)
- PREPL (prolyl endopeptidase like)
- MTMR7 (myotubularin related protein 7)
- NCR3 (natural cytotoxicity triggering receptor 3)
- DDB2 (damage specific DNA binding protein 2)
- HSPB3 (heat shock protein family B (small) member 3)
- ADRA1A (adrenoceptor alpha 1A)
- CCND2 (cyclin D2)
- PTPN22 (protein tyrosine phosphatase non-receptor type 22)
- KAT8 (lysine acetyltransferase 8)
- PLEKHH3 (pleckstrin homology, MyTH4 and FERM domain containing H3)
- ALOX5AP (arachidonate 5-lipoxygenase activating protein)
- IL22RA1 (interleukin 22 receptor subunit alpha 1)
- ARHGAP26 (Rho GTPase activating protein 26)
- GM2A (ganglioside GM2 activator)
- CEP76 (centrosomal protein 76)
- CAPN10 (calpain 10)
- ULK2 (unc-51 like autophagy activating kinase 2)
- AK2 (adenylate kinase 2)
- DUT (deoxyuridine triphosphatase)
- DBI (diazepam binding inhibitor, acyl-CoA binding protein)
- NXT1 (nuclear transport factor 2 like export factor 1)
- TM9SF1 (transmembrane 9 superfamily member 1)
- ADCY9 (adenylate cyclase 9)
- IPO7 (importin 7)
- KIR3DL1 (killer cell immunoglobulin like receptor, three Ig domains and long cytoplasmic tail 1)
- PSG1 (pregnancy specific beta-1-glycoprotein 1)
- COPS7B (COP9 signalosome subunit 7B)
- PCBD1 (pterin-4 alpha-carbinolamine dehydratase 1)
- NR4A3 (nuclear receptor subfamily 4 group A member 3)
- CCDC30 (coiled-coil domain containing 30)
- TCP10L3 (t-complex 10 like 3 (pseudogene))
- PPP6R1 (protein phosphatase 6 regulatory subunit 1)
- CYP1A2 (cytochrome P450 family 1 subfamily A member 2)
- INVS (inversin)
- TBC1D1 (TBC1 domain family member 1)
- CD80 (CD80 molecule)
- PRDM16 (PR/SET domain 16)
- NBR1 (NBR1 autophagy cargo receptor)
- CFAP68 (cilia and flagella associated protein 68)
- MEIS3P1 (Meis homeobox 3 pseudogene 1)
- PWP1 (PWP1 homolog, endonuclein)
- OR10J1 (olfactory receptor family 10 subfamily J member 1)
- IDE (insulin degrading enzyme)
- ACAD8 (acyl-CoA dehydrogenase family member 8)
- MAP2K2 (mitogen-activated protein kinase kinase 2)
- CLN5 (CLN5 lysosomal BMP synthase)
- CD3E (CD3 epsilon subunit of T-cell receptor complex)
- NPAS2 (neuronal PAS domain protein 2)
- HCCS (holocytochrome c synthase)
- IL12A (interleukin 12A)
- MT1G (metallothionein 1G)
- GRIK1 (glutamate ionotropic receptor kainate type subunit 1)
- NTRK2 (neurotrophic receptor tyrosine kinase 2)
- TCF12 (transcription factor 12)
- PRAMEF12 (PRAME family member 12)

Down-regulated or lower (45):
TNFRSF11B, DNTTIP2, HCG4B, GSTM1, CCDC92, XBP1, SH3BP5, AIMP2, GFRA2, CD84, CASKIN2, BCKDK, CCDC81, STX1A, AKT3, HEY1, PIK3R3, TMEM258, ABCA6, HMBS, CENPN, ABCA5, GPR153, AAK1, CLPP,
CAPN6, ASMT, HADHA, IFNA2, ADGRB1, C6orf62, BCL10, EIF4B, BAHD1, DNAH17, ABHD5, GABBR2, BRF1, WASHC3, HTR3A, AKR1C1, CIB2, ARL6IP4, ATP6V0E2, NMT1
